diphenhydramine-1871
Homo sapiens, Harmonizome dataset CMAP Signatures of Differentially Expressed Genes for Small Molecules

Set type: small molecule perturbation
Association: gene-small molecule associations by differential expression of gene following small molecule perturbation
Measurement: gene expression by microarray

Increased expression (99):
- ABHD17B (abhydrolase domain containing 17B, depalmitoylase)
- RBM48 (RNA binding motif protein 48)
- CXCL2 (C-X-C motif chemokine ligand 2)
- CRYL1 (crystallin lambda 1)
- HSPA4 (heat shock protein family A (Hsp70) member 4)
- PHLDA1 (pleckstrin homology like domain family A member 1)
- CDK10 (cyclin dependent kinase 10)
- ZFYVE16 (zinc finger FYVE-type containing 16)
- DSTYK (dual serine/threonine and tyrosine protein kinase)
- ERO1A (endoplasmic reticulum oxidoreductase 1 alpha)
- MAP2K5 (mitogen-activated protein kinase kinase 5)
- FST (follistatin)
- CDKN2D (cyclin dependent kinase inhibitor 2D)
- NDRG2 (NDRG family member 2)
- IMPDH1 (inosine monophosphate dehydrogenase 1)
- BMAL1 (basic helix-loop-helix ARNT like 1)
- PEX5 (peroxisomal biogenesis factor 5)
- CXCL3 (C-X-C motif chemokine ligand 3)
- STX16 (syntaxin 16)
- NFKBIB (NFKB inhibitor beta)
- SRD5A1 (steroid 5 alpha-reductase 1)
- IFIT5 (interferon induced protein with tetratricopeptide repeats 5)
- CSF2RA (colony stimulating factor 2 receptor subunit alpha)
- TAP2 (transporter 2, ATP binding cassette subfamily B member)
- STAM2 (signal transducing adaptor molecule 2)
- STAT2 (signal transducer and activator of transcription 2)
- ALDOB (aldolase, fructose-bisphosphate B)
- TBC1D17 (TBC1 domain family member 17)
- MIIP (migration and invasion inhibitory protein)
- IL27RA (interleukin 27 receptor subunit alpha)
- ZNF324 (zinc finger protein 324)
- MAP3K12 (mitogen-activated protein kinase kinase kinase 12)
- SOX12 (SRY-box transcription factor 12)
- ARL4C (ARF like GTPase 4C)
- DHRS11 (dehydrogenase/reductase 11)
- REST (RE1 silencing transcription factor)
- MYO19 (myosin XIX)
- CFAP45 (cilia and flagella associated protein 45)
- EVI5 (ecotropic viral integration site 5)
- MED1 (mediator complex subunit 1)
- GNA12 (G protein subunit alpha 12)
- SIN3B (SIN3 transcription regulator family member B)
- BLTP2 (bridge-like lipid transfer protein family member 2)
- KCTD20 (potassium channel tetramerization domain containing 20)
- SSBP1 (single stranded DNA binding protein 1)
- CEP104 (centrosomal protein 104)
- RARS1 (arginyl-tRNA synthetase 1)
- BAZ2A (bromodomain adjacent to zinc finger domain 2A)
- ARIH2 (ariadne RBR E3 ubiquitin protein ligase 2)
- SFI1 (SFI1 centrin binding protein)
- MINDY2 (MINDY lysine 48 deubiquitinase 2)
- CDYL (chromodomain Y like)
- SRD5A3 (steroid 5 alpha-reductase 3)
- FICD (FIC domain protein adenylyltransferase)
- KRI1 (KRI1 homolog)
- HIPK3 (homeodomain interacting protein kinase 3)
- SUZ12P1 (SUZ12 pseudogene 1)
- MCPH1 (microcephalin 1)
- IFI44L (interferon induced protein 44 like)
- ZNF24 (zinc finger protein 24)
- SOCS6 (suppressor of cytokine signaling 6)
- SCCPDH (saccharopine dehydrogenase (putative))
- GLP1R (glucagon like peptide 1 receptor)
- TEX2 (testis expressed 2)
- CD70 (CD70 molecule)
- CCL20 (C-C motif chemokine ligand 20)
- DIAPH1 (diaphanous related formin 1)
- TAF6L (TATA-box binding protein associated factor 6 like)
- PPP1R10 (protein phosphatase 1 regulatory subunit 10)
- HFE (homeostatic iron regulator)
- RPL35A (ribosomal protein L35a)
- RNFT1 (ring finger protein, transmembrane 1)
- YES1 (YES proto-oncogene 1, Src family tyrosine kinase)
- NUP98 (nucleoporin 98 and 96 precursor)
- NDE1 (nudE neurodevelopment protein 1)
- NOD2 (nucleotide binding oligomerization domain containing 2)
- PTN (pleiotrophin)
- ZW10 (zw10 kinetochore protein)
- CWC25 (CWC25 spliceosome associated protein)
- PRUNE1 (prune exopolyphosphatase 1)
- MUL1 (mitochondrial E3 ubiquitin protein ligase 1)
- NEK9 (NIMA related kinase 9)
- SLC48A1 (solute carrier family 48 member 1)
- KRIT1 (KRIT1 ankyrin repeat containing)
- CCNT1 (cyclin T1)
- CLN8 (CLN8 transmembrane ER and ERGIC protein)
- GUSBP3 (GUSB pseudogene 3)
- MMP14 (matrix metallopeptidase 14)
- DGAT1 (diacylglycerol O-acyltransferase 1)
- PURA (purine rich element binding protein A)
- RUNX1 (RUNX family transcription factor 1)
- CASP6 (caspase 6)
- PAFAH2 (platelet activating factor acetylhydrolase 2)
- MTCL2 (microtubule crosslinking factor 2)
- TPP1 (tripeptidyl peptidase 1)
- DYNC2LI1 (dynein cytoplasmic 2 light intermediate chain 1)
- SIGLEC9 (sialic acid binding Ig like lectin 9)
- MTMR2 (myotubularin related protein 2)
- TRMT61A (tRNA methyltransferase 61A)

Decreased expression (99):
ZBTB25, SCRN3, LINC00260, DTX4, GAREM1, TLCD3A, PRR4, SFT2D2, LY6E, MTERF4, SCAMP4, STAP1, NPDC1, MAGEF1, RNPEPL1, C22orf46P, ZNF428, ENTPD7, ZNF250, SLC41A3, PRR7, KIAA0319L, SPATA2L, ZNF34, MAGEB2,
GNB1L, TRPV2, SIK1, A1CF, UAP1L1, PHKG2, H3C10, ABHD4, FCGR1A, DEPTOR, TCTN2, TBL3, TNNT1, YY2, LSP1, RNF167, RPGR, MBOAT2, USP5, YEATS2, CD3D, SALL2, CPTP, CBX4, CIAO3,
CPNE7, ANXA3, LIN7A, OR7E47P, DUSP2, ZNF480, MAP3K14, VILL, ZNF137P, GIPC1, CHMP6, DNMBP, SPIDR, WT1-AS, STAG3L4, CENPB, MFSD11, TIMP2, TRIM66, ZMAT5, TRAPPC14, SENP7, INO80D, MCMBP, GSPT2,
BTNL3, RNF126P1, FLCN, IFNAR1, SLC5A5, CCDC88C, GTF2IRD1, PRKAB2, ENO3, RAB23, ZNF665, TMEM177, FOSL1, C1orf21, RIN1, FAAP100, PRAF2, CEP170B, PDGFD, ZBTB44, COL15A1, TRAF1, DNAJB6, LIMD2
